GSE119978,GSE180930 2 V 4 CISPLATIN HUMAN
Homo sapiens, Enrichr library RummaGEO DrugPerturbations 2025

Study: GSE119978, GSE180930
Set type: genes differentially expressed after treatment with a drug or compound
Resource: https://rummageo.com/

Up-regulated or higher (1147):
A2ML1 A4GALT AACS AARD AASDHPPT ABCA13 ABCA8 ABCB11 ABCC10 ABT1 ACOXL ACP5 ACTR3C ACVR2A ADGRF1 ADIRF ADRB2 ADRM1 AGBL5 AGXT AIF1L AIM2 AIPL1 AK1 AK2
ALDH1L1 ALDOC AMPD3 AMPH ANAPC11 ANKRD37 ANKRD45 ANKRD54 ANTXR2 ANXA5 AP2S1 APOBEC3B APOBEC3G APOL1 APOL3 APRT ARHGAP1 ARHGDIB ARHGEF19 ARHGEF35 ARHGEF5 ARL10 ARL14 ARL14EPL ARL4D
ARPC5L ARRDC4 ASB16 ASB6 ASF1B ATAD3B ATF3 ATG12 ATM ATOX1 ATP1B4 ATP5F1E ATP5ME ATP5MF ATP5MG ATP5PD ATP6V0B ATP6V1F ATP6V1G1 AURKAIP1 B2M B3GALT1 BABAM1 BBLN BCL2L11
BIRC5 BOLA2B BOP1 BORCS8 BRAT1 BRD2 BRIP1 BRK1 BSDC1 BSPRY BST2 BTBD19 BTF3L4 BUB3 C11orf52 C11orf68 C12orf57 C16orf89 C19orf33 C1orf122 C1orf50 C21orf91 C2CD3 C2orf80 C2orf92
C8orf33 C8orf34 C9orf78 CABYR CADPS CALM2 CALN1 CAMK2A CAMLG CARD16 CARD18 CASP3 CASP4 CATSPERG CAVIN3 CCDC127 CCDC137 CCDC158 CCDC18 CCDC200 CCDC27 CCDC32 CCDC69 CCDC88B CCL24
CCL26 CCL28 CCN3 CCNB1IP1 CCNE2 CCRL2 CD163L1 CD274 CD276 CD83 CDA CDC42EP3 CDC50B CDCA5 CDH15 CDHR4 CDK10 CDK9 CDKN2A CDKN2B CENPK CENPQ CENPU CENPX CERCAM
CFAP20DC CFAP299 CFAP74 CFAP97D1 CGAS CGB1 CHCHD2 CHCHD7 CHEK2 CHI3L1 CHMP1B CHMP4B CHST2 CIDEB CITED2 CKB CKLF CKS1B CKS2 CLASP1 CLCN2 CLDN10 CLDN4 CLDN7 CLEC7A
CLUL1 CNKSR1 CNRIP1 COG4 COMMD5 COMMD6 COMT COPS2 COPS7B COPS8 COPS9 CORO1A COX6A1 COX7A2 COX7B2 COX8A COXFA4 COXFA4L3 CRABP2 CRIP2 CSAG1 CSAG2 CSAG3 CSF2RA CSNK1D
CSNK2B CSRNP2 CST3 CSTB CTC1 CTHRC1 CTNNBIP1 CTRC CTSS CTU1 CWC15 CXCL8 CXCR5 CYB561 CYB561A3 CYB5D2 CYB5R5 CYP2B6 CYP2E1 CYSRT1 CYTH4 DAAM2 DAPK2 DAPP1 DAXX
DBR1 DCN DCTD DCTPP1 DCX DCXR DEAF1 DEDD2 DENND2C DENND2D DGCR6L DHRS2 DHX34 DISP2 DLGAP3 DLX3 DMKN DNAAF6 DNAH9 DNAJA4 DNAJC14 DNAJC15 DNLZ DPF2 DPM2
DPM3 DRAP1 DRC9 DSG3 DUSP10 DUSP2 DUSP6 DYNC2I2 DYNLL1 DYNLRB1 DYNLT1 DYNLT4 EDF1 EDIL3 EEF1A2 EFCAB12 EFHD2 EFNA1 EFNB2 EIF2S1 EIF3I EIF4A3 EIF4E1B EIF5 ELOA
ELOB ELP6 EMC4 EML6 EMP1 ENPP4 EPCAM EPG5 EPGN EPHA1 EPN3 EPS8L1 ERCC2 ERVK3-1 ERVMER34-1 ESRP1 ETFRF1 ETS1 EVA1A EXOC7 EXOSC4 EYA1 FAM110A FAM133A FAM221A
FAM43A FAM53C FAM89B FAU FAXDC2 FBP1 FBXL13 FBXL6 FBXL8 FBXO27 FBXW5 FCGR2A FERMT1 FGF22 FLT3LG FMO3 FMR1NB FOSB FOSL1 FOXN3 FOXR2 FPR1 FSCN1 FSCN3 FURIN
FUT8 FUT9 FXYD3 FXYD5 GABRR3 GAGE1 GAGE12F GAGE12J GAGE13 GALNT5 GBA3 GBX2 GFUS GHR GID8 GIPR GJB3 GLO1 GLP2R GLUL GMFG GNAI2 GNE GNL1 GNPTG
GOLGA7 GOLGA8R GPANK1 GPHRA GPR119 GPR82 GPX1 GPX4 GRHL2 GRK2 GSTP1 GSTT1 GTF2B GTF2IRD2B GTSF1 GUK1 GUSB H1-2 H2AC19 H2AX H2AZ1 H2BC11 H2BC15 H2BC21 H2BC26
H3-7 H4C15 HACD4 HAP1 HBEGF HCAR1 HCST HDAC5 HDAC9 HECA HELZ2 HES2 HINFP HINT3 HLA-A HLA-B HLA-C HLA-E HMGA1 HMGB2 HNMT HPCA HPDL HS3ST1 HSBP1
HSPA2 HSPA4 HSPB1 HYDIN HYI HYPK ICAM2 IDO2 IER5 IFI16 IFI27 IFI27L2 IFI30 IFI44 IFI44L IFITM10 IFITM3 IGFBP6 IGSF6 IKZF3 IL11 IL31RA IL40 IL7R ILF2
IMPDH2 IMPG2 INPP5D INTS6L IQANK1 IQCF1 IQCN IRF1 IRF6 IRF7 IRF9 IRX3 ISG15 ISG20L2 IVD JAK3 JPH1 KCNJ5 KCNMB4 KDELR2 KIAA1143 KIAA1210 KLHL35 KLK10 KLK6
KLRK1 KRT15 KRT19 KRT78 KRTCAP2 KRTCAP3 LAD1 LAMB3 LAMC2 LAMP3 LAX1 LETMD1 LGALS1 LGALS3 LGALS3BP LHX1 LHX6 LILRB5 LIMA1 LIMK2 LIMS4 LIN28A LIPC LLGL1 LMNA
LOC102724023 LONRF3 LRATD1 LRG1 LRP11 LRRC3 LRRC36 LRRC39 LRRC41 LRRC43 LRTM3 LSM3 LSP1 LY6E LY6G5B LY6K LYNX1 LYPD3 LYPD5 LYSET MAB21L4 MAD2L1 MAEL MAFB MAGEA12
MAGEA2 MAGEA2B MAGEA3 MAGEA6 MAGEA8 MAL2 MANSC1 MAP1LC3B MAPK13 MAPRE2 MATK MBNL3 MDFI MDK MED12 MED28 MED30 METRNL MFGE8 MGP MLF1 MMP1 MMP12 MMP13 MNMIP1
MOGAT2 MORN3 MOV10L1 MPP3 MRPL37 MRPL41 MRPL49 MRPL52 MRPL58 MRPS15 MRPS18C MRPS21 MRTO4 MS4A10 MT1E MT1F MT1X MT2A MTAP MTCH1 MTFR1L MTNR1A MTX3 MXD1 MXRA7
MYL12A MYL12B MYL6 MYL6B MYL9 MYLIP MYT1L MZT2A MZT2B N4BP2L1 NAA38 NAPRT NCAPG NDRG2 NDUFA13 NDUFA2 NDUFA6 NDUFA7 NDUFB1 NDUFB11 NDUFB2 NDUFB9 NDUFS6 NELFE NES
NFATC4 NFKBIA NFKBIE NFKBIZ NFRKB NHERF2 NICOL1 NIPAL1 NKAPD1 NKIRAS2 NKX1-2 NKX2-1 NLGN4Y NLRP1 NLRP10 NLRP12 NMU NOB1 NOP10 NOTCH2NLR NPC2 NR2C2 NRDE2 NRIP3 NRXN2
NRXN3 NSMF NSRP1 NT5DC4 NTMT1 NUGGC NXF2 NXF2B NXT1 OASL OAZ3 OCIAD2 ODAPH OGFRL1 OLFML2A OR11G2 OR2AT4 OR2B11 OR2I1 OR51B5 OR51M1 OR7C1 OSER1 OST4 OSTC
OTUB1 OTUD7B OTULINL OVOL1 OXR1 PABIR3 PABPC5 PAEP PAGE5 PARK7 PARP10 PARP16 PARP8 PAX9 PCDH1 PCGF3 PCSK1N PDE1B PDLIM4 PDLIM7 PDRG1 PEA15 PEX26 PGBD4 PGF
PGM2 PHF5A PHLDA2 PHPT1 PIF1 PIGA PIGU PIK3CA PIK3R3 PKIA PLA2G4E PLAU PLCG2 PLEK2 PLEKHA2 PLEKHD1 PLEKHG5 PLIN5 PMAIP1 PMF1-BGLAP PML POLD2 POLE3 POLE4 POLR1D
POLR2F POLR2H POLR2J3 POLR2K POMK PPARA PPDPF PPIL3 PPM1D PPP1R14B PPP1R18 PPP1R2 PPP1R9B PPP2R1A PRDM15 PRDM8 PRDX2 PRDX5 PREX2 PRICKLE1 PRKAB1 PRMT6 PROM2 PRPF38A PRPF4
PRR20G PRR27 PRR29 PRR3 PRR7 PRRG4 PRSS22 PRSS53 PSMA6 PSMB10 PSMB3 PSMB4 PSMB5 PSMB8 PSME1 PSME2 PTGIS PTK6 PTPRB PTRH1 PTTG1 PUF60 RAB19 RAB23 RAB25
RAB27A RAB33B RAB42 RAB4B RABL2B RAC2 RADIL RADX RAPGEF3 RASGRP3 RBM8A RBX1 RELN RELT RHBDD2 RHBDF1 RHOC RHOD RHOF RILPL1 RIMS2 RIN1 RINL RIPPLY3 RLIG1
RNASE1 RNASE7 RNASEH2C RND2 RND3 RNF114 RNF125 RNF181 RNF212 RNF223 ROMO1 RPH3A RPL12 RPL17-C18orf32 RPL18 RPL22 RPL26 RPL27 RPL29 RPL30 RPL34 RPL35 RPL35A RPL36 RPL37
RPL37A RPL38 RPL39 RPL39L RPL41 RPL7A RPL9 RPLP0 RPLP1 RPP21 RPS10 RPS10-NUDT3 RPS15 RPS17 RPS18 RPS2 RPS21 RPS27 RPS29 RPS3A RPS5 RPS6KA5 RPS9 RPSA RRAD
RSRP1 RTKN2 RUMY1 RUNX1 RWDD2B S100A10 S100A11 S100A13 S100A2 S100A6 S100A9 S100PBP SACK1A SAMD9 SAP18 SBF1 SBF2 SCAF1 SCAND1 SCAND3 SCARF1 SCD5 SCIMP SCNN1A SDC2
SDC4 SDF2 SDHAF4 SDR16C5 SEC14L2 SEC61G SELENOH SELENOK SELENOW SEMA4C SEMA6B SENP7 SERF2 SERPINB5 SERTAD1 SF3B4 SF3B6 SFT2D3 SH3BGRL3 SH3BP1 SH3BP2 SHE SHQ1 SIAE SIGLEC15
SIGLEC6 SIRT2 SIVA1 SIX2 SIX4 SLAMF7 SLC12A8 SLC13A5 SLC16A14 SLC16A3 SLC25A29 SLC25A39 SLC28A2 SLC36A3 SLC37A2 SLC38A1 SLC39A1 SLC39A4 SLC44A2 SLC50A1 SLC51A SLC52A3 SLC6A14 SLC6A8 SLC7A8
SLFN12 SLFN13 SLFN5 SLIRP SMARCA4 SMC1B SMIM10 SMIM22 SMIM24 SMIM29 SNAI2 SNRPD2 SNRPG SNRPN SNTN SNU13 SNUPN SOX2 SOX9 SP140L SPANXA1 SPANXA2 SPANXB1 SPATA2 SPATA33
SPCS3 SPDYE10 SPG21 SPHK1 SPINK5 SPINT1 SPOCD1 SPOUT1 SRD5A1 SRP14 SRPX2 SS18L2 SSR2 ST14 STAC STARD10 STING1 STMN1 STOM SULT1C4 SULT2A1 SUMO2 SURF2 SYCE1 SYCE1L
SYCE2 SYK SYNE3 SYNE4 SYNPO2L SYTL2 SYVN1 SZT2 TACSTD2 TAF12 TAF1C TAF2 TAF7 TAGLN2 TBCC TBXA2R TDP1 TEKT2 TENT5C TEP1 TERF2IP TEX14 TEX30 TGFBR3L TIMM8A
TIMM8B TIMP1 TIMP2 TINAGL1 TINCR TK1 TLE3 TLK2 TLR4 TLR7 TMA7 TMC1 TMC4 TMC6 TMC8 TMEM126B TMEM130 TMEM134 TMEM150A TMEM154 TMEM156 TMEM158 TMEM191C TMEM231 TMEM25
TMEM258 TMEM265 TMEM266 TMEM42 TMEM45B TMEM54 TMEM59 TMEM8B TMEM9 TMPRSS11E TMPRSS13 TMPRSS4 TMT1A TNFAIP8L2-SCNM1 TNFRSF10D TNFRSF12A TNFRSF18 TNFRSF1B TNFRSF9 TNFSF14 TNNI3 TOMM22 TOMM34 TOMM5 TONSL
TOX4 TPD52L2 TPI1 TRAF1 TRAPPC2L TRAPPC4 TRIB2 TRIM27 TRIM61 TRMT112 TSGA13 TSPAN1 TSPAN5 TSPO TSPYL2 TSTD1 TTC23L TTC36 TTLL2 TTYH1 TUBA1A TUBA1C TUSC2 TXNIP TXNL4B
TXNRD2 TYRO3 U2AF1 UBALD2 UBD UBE2C UBE2J2 UBE2L6 UBE2S UBIAD1 UBL5 UBXN11 UGT8 ULBP2 ULK2 UPP1 UQCC2 UQCC4 UQCR10 UQCR11 UQCRB UQCRH UQCRQ UROD USP44
UTP3 VCX VDR VPS37B VPS72 VSIG1 WBP2 WDR24 WDR45 WDR54 WDR74 WDR90 WDR91 WFDC2 WNK3 WNT2B WNT3 WNT9A XAGE1A XPNPEP3 YIF1A YIPF3 YIPF4 YRDC YY1AP1
ZCCHC4 ZDHHC4 ZIK1 ZIM3 ZMYND19 ZNF121 ZNF135 ZNF136 ZNF197 ZNF200 ZNF211 ZNF224 ZNF235 ZNF253 ZNF273 ZNF28 ZNF280C ZNF3 ZNF345 ZNF347 ZNF394 ZNF418 ZNF425 ZNF429 ZNF440
ZNF442 ZNF454 ZNF486 ZNF501 ZNF525 ZNF528 ZNF534 ZNF544 ZNF547 ZNF550 ZNF554 ZNF556 ZNF567 ZNF570 ZNF584 ZNF585B ZNF593 ZNF593OS ZNF595 ZNF600 ZNF610 ZNF630 ZNF641 ZNF649 ZNF677
ZNF681 ZNF682 ZNF684 ZNF69 ZNF701 ZNF718 ZNF727 ZNF761 ZNF772 ZNF785 ZNF789 ZNF793 ZNF813 ZNF814 ZNF836 ZNF841 ZNF843 ZNF844 ZNF85 ZNF875 ZNF93 ZSCAN18

Down-regulated or lower (1652):
A1CF, AARS1, ABCA3, ABCB1, ABCB7, ABCC1, ABCC2, ABCC3, ABCC4, ABCD3, ABCG2, ABHD17C, ABHD2, ABI1, ABLIM1, ACAA2, ACAD11, ACADSB, ACBD3, ACBD5, ACBD6, ACLY, ACO1, ACOT13, ACP2,
ACSL3, ACTN4, ACTR2, ACTR3, ACVR2B, ADA, ADAM10, ADAM17, ADAM23, ADAMTS9, ADCK1, ADCY6, ADD2, ADGRG6, ADGRL2, ADNP, AGAP1, AGAP6, AGFG1, AGGF1, AGMAT, AGPAT3, AGPAT5, AGXT, AHCTF1,
AIFM2, AK1, AK4, AKAP12, AKAP13, AKAP7, AKR1B10, AKR1B15, AKR1C1, AKR1C2, AKR1C3, AKT3, ALCAM, ALDH1A1, ALDH1L2, ALDH2, ALDH3A1, ALDH3A2, ALDH3B1, ALPK2, ALX1, AMFR, AMIGO2, ANAPC16, ANAPC7,
ANKHD1, ANKIB1, ANKRD11, ANKRD12, ANKRD13D, ANKRD17, ANKRD18B, ANKRD29, ANKRD33B, ANKS4B, ANO6, ANP32A, ANP32B, ANTXR1, ANXA1, ANXA11, ANXA13, ANXA2, ANXA4, ANXA6, ANXA8L1, AP1M1, AP1S3, AP2A2, AP3B1,
AP3D1, AP3M1, APBA2, APBB1IP, APH1B, APIP, APOH, APOL2, APP, APPL2, AQP11, AQR, ARB2A, AREG, ARHGAP11A, ARHGAP12, ARHGAP18, ARHGAP21, ARHGAP24, ARHGAP35, ARHGAP42, ARHGEF10, ARHGEF11, ARHGEF28, ARHGEF40,
ARID4A, ARID4B, ARIH1, ARL13B, ARL2BP, ARL4A, ARL4C, ARSD, ARSL, ARV1, ASAP1, ASAP2, ASB4, ASCC1, ASCC3, ASH1L, ASNS, ASPH, ASPM, ASRGL1, ATOH8, ATP1B1, ATP1B3, ATP2A2, ATP2B1,
ATP6AP2, ATP6V1A, ATP6V1E2, ATRN, ATRX, ATXN10, ATXN7L1, AURKA, AVEN, B3GALNT2, B3GAT2, B4GALNT1, B4GALT1, B4GALT4, B4GALT5, B9D1, BABAM2, BAMBI, BASP1, BAX, BAZ1B, BAZ2B, BBX, BCAS1, BCAT1,
BCHE, BCL11B, BCLAF1, BCO1, BDKRB2, BDP1, BEND7, BEX3, BICC1, BIN1, BIRC6, BKGD, BLMH, BLVRA, BMERB1, BMPR1B, BMS1, BNC2, BOD1, BPTF, BRCC3, BRD7, BRICD5, BRSK2, BRWD1,
BRWD3, BTAF1, BTBD9, BTRC, C10orf90, C11orf58, C12orf75, C19orf12, C1orf115, C1QBP, C2CD5, C2orf72, CA12, CA2, CAAP1, CABLES1, CACNA1A, CACNA2D1, CALCOCO2, CALD1, CALU, CAMK2D, CAMK2N1, CANX, CAPN12,
CAPN2, CAPRIN1, CARD8, CARNMT1, CARS1, CAVIN1, CAVIN2, CBX1, CCAR1, CCDC121, CCDC146, CCDC149, CCDC181, CCDC190, CCDC34, CCDC43, CCDC47, CCDC50, CCDC6, CCDC68, CCDC85C, CCDC88A, CCDC91, CCN5, CCNY,
CCPG1, CD2AP, CD44, CD46, CD99L2, CDC27, CDC42BPA, CDC42BPB, CDH17, CDIN1, CDK5RAP2, CDX2, CEACAM6, CEBPG, CEMIP2, CENPF, CEP290, CEP55, CEP83, CFAP251, CFAP36, CFDP1, CGREF1, CHAF1A, CHCHD3,
CHD1, CHD1L, CHD9, CHID1, CHLSN, CHORDC1, CHRAC1, CHRFAM7A, CHRNE, CHST11, CHSY1, CHURC1-FNTB, CKAP4, CKAP5, CLCN4, CLCN7, CLDN1, CLDN2, CLMN, CLMP, CLU, CLVS1, CLYBL, CMBL, CMIP,
CMSS1, CNKSR2, CNNM2, CNOT6L, CNOT7, CNTN1, CNTNAP3B, COBL, COCH, COL4A1, COL4A2, COL4A4, COL5A2, COLGALT1, COMMD7, COMTD1, COPB1, COPG2, COQ2, CORO1C, COX11, COX15, CPEB4, CPLX2, CPNE8,
CPPED1, CPSF2, CPVL, CRB1, CREB3L2, CREBL2, CRIM1, CRTAP, CSGALNACT1, CSNK1G1, CSNK1G3, CSNK2A2, CSTA, CTBP2, CTCF, CTIF, CTNNB1, CTNNBL1, CUEDC1, CWC27, CXCL16, CXCL5, CXXC1, CYFIP1, CYFIP2,
CYP1B1, CYP24A1, CYP4F11, CYP4F3, CYSTM1, DAAM1, DAND5, DAPK1, DARS2, DBN1, DCAF6, DCBLD2, DCDC1, DCDC2, DCP1A, DDB2, DDC, DDIT4, DDX1, DDX17, DDX3X, DDX46, DDX56, DEGS2, DENND1B,
DENND3, DENND4C, DENND5B, DENR, DGKD, DHFR2, DHRS3, DHRSX, DHX36, DIAPH2, DIAPH3, DIO2, DIP2B, DIP2C, DIS3L, DIXDC1, DKK1, DKK3, DLX6, DMTN, DMXL2, DNAJC1, DNAJC10, DNAJC22, DNAJC3,
DNM1, DNM1L, DNMT1, DNMT3B, DOCK1, DOCK5, DPEP2, DPH6, DPPA4, DPY19L1, DPYSL2, DSG2, DTD1, DTX4, DUSP16, DUSP18, DYRK4, DZIP1, DZIP3, EARS2, ECH1, ECT2, EDARADD, EDN1, EDN3,
EEA1, EFL1, EFNA2, EFNA5, EGFR, EGLN1, EHBP1, EHD2, EI24, EIF2AK1, EIF2S3, EIF3A, EIF3C, EIF4B, EIF4E3, EIF4G3, EIF5B, ELOVL2, ELP4, EML1, EML4, EMP2, ENAH, ENOX2, EPAS1,
EPB41L1, EPB41L2, EPDR1, EPHB2, EPRS1, EPS8L3, ERAP1, ERBB2, ERC1, EREG, ERGIC1, ERICH1, ERICH5, ERLEC1, ERLIN1, ERMP1, ERN2, ESF1, ETNK1, ETV6, EVA1C, EXOC4, EXOC6, EXOC6B, EXT2,
EYA4, F2R, F5, F7, FADS2, FAF1, FAHD1, FAM107A, FAM107B, FAM124A, FAM168A, FAM171A1, FAM184B, FAM193A, FAM204A, FAM20B, FAM20C, FAM53B, FAM81A, FAM89A, FAT1, FBN2, FBXO17, FBXO2, FBXO25,
FCHSD2, FEM1C, FGA, FGB, FGF13, FGF23, FGFR1, FGFR4, FGG, FGL1, FILIP1, FLVCR1, FLVCR2, FMNL2, FN1, FNBP1L, FNBP4, FNDC3B, FNIP2, FOXL2, FRA10AC1, FRMD3, FSTL1, FSTL4, FTH1,
FTL, FUCA2, FXYD2, FYB1, FZD5, FZD8, FZD9, GABARAP, GABRA2, GABRA5, GABRB3, GALNT1, GALNT10, GALNT15, GALNT2, GARS1, GBE1, GBP2, GCFC2, GCLC, GCLM, GCNT3, GDE1, GDI2, GDPD1,
GEMIN7, GFOD1, GGACT, GGNBP2, GINS1, GJA1, GJB1, GK, GKAP1, GLI1, GLI2, GLIS3, GLYAT, GLYCTK, GMCL1, GMPS, GNAL, GNAQ, GNB1, GNB4, GNG11, GNG12, GNPAT, GNPDA1, GOLGA4,
GOLGA8A, GOLIM4, GOLM2, GPATCH1, GPATCH8, GPC1, GPC6, GPHN, GPM6B, GPRIN2, GPRIN3, GPX2, GPX8, GRAMD1B, GRB14, GRIP2, GRK5, GSK3B, GSPT1, GSPT2, GSR, GTF2E1, GTF2F2, GTF2I, GTPBP6,
GULP1, GXYLT1, HACD2, HAUS6, HAVCR1, HDAC4, HDDC2, HDGFL3, HDLBP, HEATR1, HEPACAM, HERC1, HERC2, HEYL, HFE, HGD, HGSNAT, HHIPL2, HIBCH, HIF3A, HJURP, HKDC1, HMGCS1, HMMR, HMOX1,
HNF1A, HNRNPA1, HNRNPA2B1, HNRNPA3, HNRNPAB, HNRNPD, HNRNPH1, HNRNPH3, HNRNPM, HNRNPR, HNRNPU, HOMER2, HOOK3, HOXA1, HOXA10, HOXA13, HOXA3, HOXA4, HOXB3, HOXB7, HOXB8, HOXB9, HOXC4, HOXC8, HOXC9,
HOXD8, HP1BP3, HPGD, HPS3, HPS5, HS1BP3, HS2ST1, HSDL2, HSP90AB1, HSP90B1, HSPA12A, HSPA5, HSPA9, HSPD1, HTATIP2, IAH1, IARS2, IBA57, IBTK, ID3, IFT54, IFT74, IFT81, IGF2BP1, IGF2BP3,
IGF2R, IGFBP1, IGFBP3, IGFBP4, IGFBPL1, IGSF3, IKBIP, IKZF4, IL1R1, IL1R2, IMMP2L, INA, INSL4, INSR, INTS10, INTS13, IPO11, IPO7, IQCE, IQGAP2, IRF2BPL, IRS2, ITFG1, ITFG2, ITGA6,
ITGB1, ITGB5, ITPK1, ITPR2, ITSN1, ITSN2, IWS1, JAG1, JAK1, JAKMIP3, JMJD1C, KAT2B, KAT6B, KAT7, KBTBD11, KCNH3, KCNJ3, KCNK3, KCNN4, KCTD1, KCTD15, KCTD3, KDM4C, KDM5A, KIAA0319,
KIAA0408, KIAA0586, KIAA0825, KIAA0930, KIAA1549, KIAA1549L, KIAA1586, KIF11, KIF13A, KIF13B, KIF14, KIF16B, KIF18B, KIF1C, KIF20B, KIF21A, KIF3A, KIF5B, KIFBP, KLF13, KLF6, KLHL23, KLHL4, KLHL7, KMO,
KMT2E, KPNA3, KPNB1, KRT18, KRT222, KRT81, KSR1, KTN1, KYNU, L2HGDH, LAMB1, LAMC1, LARP1, LARP4B, LARP7, LASP1, LBR, LCMT2, LCOR, LDHA, LDHB, LDHD, LDLRAD2, LDLRAD3, LEO1,
LGR4, LGSN, LHFPL2, LHX8, LIAT1, LILRA5, LIMCH1, LIMD1, LIN28B, LIN7A, LITAF, LMAN1, LMBR1, LMF1, LNX1, LOC102724428, LONP2, LONRF1, LPAR4, LPGAT1, LRFN3, LRP3, LRP5, LRP6, LRP8,
LRRC37A3, LRRC46, LRRC4C, LRRC69, LRRFIP2, LRRK2, LSM14A, LTBP1, LTV1, LUC7L2, LYPD4, LYRM2, MAFF, MAFK, MAGT1, MALL, MAN2A1, MAP1B, MAP2K5, MAP3K14, MAP3K20, MAP3K21, MAP4, MAP7, MAPK6,
MARCHF8, MARF1, MARVELD2, MAST4, MAVS, MBD4, MBNL1, MCM6, MCM8, MCM9, MCTP1, MDM4, MED13L, MEGF9, MELK, MFAP3L, MFHAS1, MFSD6, MGAT5, MGLL, MGST1, MGST3, MIA3, MIB1, MICU1,
MICU3, MIDEAS, MIXL1, MKI67, MKLN1, MLLT11, MLPH, MMP1, MMP24, MMP24OS, MNAT1, MNX1, MOCS1, MORC4, MPG, MPRIP, MRNIP, MRPL19, MRPS16, MSH3, MSR1, MSRA, MSRB3, MSX2, MTARC2,
MTCL1, MTDH, MTG1, MTHFD1, MTIF2, MTUS1, MUC13, MUC5B, MUSK, MYADM, MYC, MYCBP2, MYH10, MYO15A, MYO15B, MYO18A, MYO1A, MYO1B, MYO1E, MYOF, MYRF, NAA15, NAALADL2, NADSYN1, NALF1,
NAP1L1, NAP1L2, NAP1L4, NARS1, NAT10, NAT8, NCK2, NCOA1, NCOA2, NCOA3, NCOA7, NCOR1, NDUFA9, NDUFAF2, NDUFAF5, NEDD4, NEDD4L, NEFL, NEMF, NEO1, NEUROD2, NFE2L2, NFIB, NFIX, NHLRC2,
NHS, NIN, NINL, NIPA1, NIPSNAP2, NIT2, NKX6-2, NLN, NLRP2, NME7, NMT1, NMT2, NNMT, NOCT, NOL10, NOL4, NOL9, NOMO1, NOP58, NOSTRIN, NPAS2, NPM1, NQO1, NR0B1, NR1H3,
NR2F2, NR3C1, NRCAM, NRDC, NRG4, NSD1, NSD3, NSMCE3, NSMCE4A, NSUN3, NT5DC1, NT5DC3, NTNG2, NTS, NUCB1, NUCB2, NUCKS1, NUDT11, OAF, OAS1, OLFML3, ONECUT2, OPHN1, OPN3, OSBPL1A,
OSBPL9, OSGIN2, OXA1L, PAFAH1B1, PALD1, PALLD, PAPPA, PAPSS2, PAQR5, PAQR7, PARD3, PARG, PARP1, PARP11, PARPBP, PARVA, PAX2, PBRM1, PBX1, PCBD1, PCDH17, PCDH9, PCDHA12, PCDHAC2, PCDHB16,
PCDHGA10, PCGF5, PCM1, PCNT, PCNX2, PCOLCE2, PCSK6, PCSK9, PCYOX1, PDCD11, PDCD6IP, PDE10A, PDE1C, PDE3A, PDE4B, PDE4D, PDE8A, PDGFRL, PDHA1, PDIA4, PDIA6, PDK4, PDLIM5, PDS5A, PDSS2,
PDXK, PDZD8, PEBP1, PECR, PFAS, PFKFB3, PFKP, PGAP4, PHACTR1, PHF14, PHF2, PHF20, PHF20L1, PHF23, PHF3, PHGDH, PHKA2, PHKB, PHLDA3, PHLDB2, PIAS2, PIEZO2, PIGBOS1, PIGK, PIGO,
PIGX, PIK3C2A, PIK3CB, PIKFYVE, PIR, PJA2, PKDCC, PKIG, PKP4, PLA2G4A, PLAA, PLAAT3, PLAGL1, PLBD2, PLCH1, PLEKHA3, PLEKHA6, PLEKHH2, PLOD2, PLXND1, PM20D1, PM20D2, PMEPA1, PMPCB, PNISR,
PNPLA8, POF1B, POLD4, POLR2J2, POLR3G, POM121, PON2, PON3, POPDC3, POTEF, PPARG, PPARGC1A, PPFIBP2, PPIC, PPIP5K2, PPM1H, PPM1K, PPM1N, PPP1R15B, PPP1R9A, PPP2R2C, PPP2R5A, PPP2R5E, PPP3CA, PPP3CB,
PRAME, PRC1, PRCP, PREX1, PRG2, PRICKLE3, PRKAR2A, PRKCA, PRKCE, PRKCQ, PRKD2, PRKDC, PRKX, PRNP, PROC, PROS1, PROSER3, PRPF38B, PRR11, PRRC2C, PRTFDC1, PRXL2A, PRXL2C, PSAT1, PSIP1,
PSMD1, PSMD14, PSMG1, PSPH, PTER, PTGES3, PTGFRN, PTGR1, PTK2, PTMA, PTP4A1, PTP4A2, PTPN11, PTPN12, PTPN14, PTPN4, PTPN9, PTPRA, PTPRF, PTPRG, PTPRM, PTPRS, PWP1, PXMP2, PYROXD1,
QKI, QPCT, QPRT, QSER1, R3HCC1L, RAB10, RAB11FIP1, RAB11FIP2, RAB11FIP3, RAB1A, RAB27B, RAB31, RAB33B, RAB3GAP1, RAB6A, RABEP1, RAD50, RAD54L2, RAI1, RAI14, RALGAPA2, RAPGEF1, RARS1, RASA3, RASGEF1B,
RASL11A, RASSF2, RBFOX3, RBM15, RBM17, RBM20, RBM24, RBM25, RBM26, RBM28, RBM3, RBM39, RBM41, RBM47, RBMS1, RBP4, RBPMS, RCN1, RDH14, RDX, RECK, RECQL, RERG, RFK, RFX7,
RGPD3, RGPD8, RHOBTB1, RHOQ, RHOT1, RHOU, RHOXF2, RHPN2, RIC3, RIMKLB, RIN3, RIOX2, RNASE3, RNASEH1, RNF122, RNF13, RNF168, RNF213, RNF216, RNF24, RNF43, RNGTT, RO60, ROCK1, ROCK2,
RPGR, RPL13A, RPL22L1, RPL27A, RPN2, RPRD2, RPS27L, RPS6, RPS6KA3, RPS6KA6, RPS6KC1, RRAGD, RRBP1, RSPO3, RSRC1, RSRC2, RSU1, RTN4, RTN4IP1, RUFY1, RUNX3, RXRA, S100A9, SAMD12, SAMD3,
SARM1, SBNO1, SCAF11, SCAF8, SCAPER, SCARA3, SCARA5, SCARB1, SCCPDH, SCD, SCIN, SCN7A, SCN9A, SEC23A, SEC23IP, SEC62, SEC63, SEL1L, SEL1L3, SEMA3C, SEPTIN10, SERAC1, SERBP1, SERPINE1, SESN1,
SETD2, SETD3, SEZ6L2, SFPQ, SFRP1, SFRP4, SFTPA2, SFXN1, SFXN3, SFXN4, SGK3, SGMS1, SGO1, SGPL1, SGPP1, SH2D4A, SH3BP5, SH3PXD2A, SHANK1, SHB, SHH, SHLD2, SHOX, SHTN1, SIL1,
SIPA1L2, SIRPA, SIX3, SKI, SKIDA1, SLC10A4, SLC16A1, SLC16A4, SLC17A3, SLC19A1, SLC1A4, SLC22A3, SLC23A1, SLC24A4, SLC25A11, SLC25A13, SLC25A37, SLC26A2, SLC27A2, SLC2A13, SLC30A1, SLC30A10, SLC35B4, SLC35F3, SLC35G1,
SLC38A1, SLC38A10, SLC39A10, SLC39A14, SLC41A2, SLC44A1, SLC46A3, SLC4A4, SLC4A5, SLC6A6, SLC7A1, SLC7A11, SLC7A2, SLC7A5, SLC7A7, SLC9A2, SLCO1B1, SLCO1B3, SLITRK5, SLK, SLMAP, SLTM, SMAD6, SMARCA1, SMARCA2,
SMARCC1, SMARCE1, SMC1A, SMC3, SMC4, SMC6, SMG6, SMIM44, SMKR1, SMOC1, SMOX, SNAP25, SND1, SNF8, SNORC, SNX10, SNX24, SOAT1, SOBP, SOCS6, SOX11, SOX12, SP100, SPAG1, SPAG9,
SPART, SPATA17, SPATS2, SPIDR, SPTBN4, SPX, SQSTM1, SRC, SREK1, SRFBP1, SRGAP1, SRGN, SRPK2, SRPRA, SRRM1, SRSF9, SRXN1, SSH1, SSR3, ST3GAL5, ST6GAL2, STAG2, STAT1, STAU2, STEAP2,
STIM1, STK24, STK39, STRADB, STRBP, STRN3, STT3B, STX2, SUCLG2, SULF2, SUPT3H, SUSD2, SYCP2L, SYNCRIP, SYNPO, SYNPO2, SYT13, SYT6, TACC2, TAF1B, TAF3, TAFA5, TAGLN, TANGO6, TAOK3,
TARDBP, TARS1, TASOR2, TATDN3, TAX1BP1, TBC1D1, TBC1D16, TBC1D5, TBL1X, TBX18, TBX3, TCAF1, TCEAL9, TCERG1, TCF12, TCF7L2, TCTN3, TDRD1, TDRP, TEAD1, TENM3, TESC, TF, TFAP2A, TFCP2L1,
TFEC, TFPI2, TGFBI, TGM2, TGOLN2, THAP3, THAP5, THBD, THOC2, THRAP3, THSD4, THSD7A, TKT, TLCD4, TLK1, TLN1, TLR6, TM4SF18, TM4SF20, TM4SF4, TM9SF2, TM9SF3, TM9SF4, TMCC1, TMED4,
TMEM106B, TMEM131, TMEM140, TMEM164, TMEM184A, TMEM184C, TMEM185B, TMEM37, TMLHE, TMOD3, TMPO, TMPRSS4, TNFRSF25, TNPO1, TNPO3, TNRC6A, TNRC6B, TNS1, TNS3, TNXB, TOP2A, TOP2B, TOPBP1, TOR4A, TOX3,
TPCN1, TPD52, TPM1, TPM2, TPM4, TPR, TRAM1, TRIM44, TRIM59, TRIM6-TRIM34, TRIM9, TRIML2, TRIO, TRIP11, TRIP12, TRNP1, TSLIG3A, TSPAN14, TSPAN33, TSPAN9, TTC19, TTC3, TTL, TTLL10, TTPA,
TUB, TUBAL3, TUBGCP3, TUBGCP5, TXNL1, TXNRD1, TYSND1, TYW1, UACA, UBA2, UBASH3B, UBE2E2, UBE2Q2, UBE2R2, UBE3C, UBL4A, UBLCP1, UBTF, UBXN2A, UBXN2B, UCHL1, UGDH, UGGT1, UPF2, UPK1B,
UQCRC2, UQCRFS1, URI1, USH1C, USO1, USP28, USP32, USP34, USP40, USP42, USP47, USP48, USP7, USP9X, UTP20, UVRAG, UXS1, VAV3, VCAN, VCL, VCP, VEZF1, VEZT, VIL1, VIM,
VKORC1L1, VLDLR, VPS13A, VPS36, VPS41, VPS54, VRK2, VSIG10L, VTI1B, VTN, VWA8, WAC, WASHC2C, WASHC5, WDR43, WDR7, WDR70, WDR72, WIPF3, WNK1, WNT7B, WTAP, WWC1, WWC2, WWC3,
WWP1, XIAP, XPOT, XPR1, XRCC4, XRN2, XXYLT1, YAF2, YARS1, YIPF2, YME1L1, YWHAE, ZBED3, ZBTB20, ZBTB38, ZBTB4, ZC3H11A, ZC3H7A, ZC3HAV1, ZCCHC7, ZCRB1, ZEB1, ZFP36L2, ZFP91, ZFR,
ZFYVE9, ZMIZ1, ZMPSTE24, ZMYM4, ZMYND11, ZMYND8, ZNF146, ZNF219, ZNF236, ZNF280B, ZNF302, ZNF33A, ZNF362, ZNF37A, ZNF417, ZNF428, ZNF438, ZNF480, ZNF493, ZNF557, ZNF609, ZNF618, ZNF638, ZNF711, ZNF786,
ZNG1F, ZWILCH
